Organism: Homo sapiens
Source: Harmonizome dataset LINCS L1000 CMAP Signatures of Differentially Expressed Genes for Small Molecules
Set type: small molecule perturbation
Association: gene-small molecule associations by differential expression of gene following small molecule perturbation
Measurement: gene expression by L1000 assay

Increased expression (170):
SOX4, SLC35E2B, AKR1C2, RABAC1, GFOD1, GAA, CRYAB, CYFIP2, ANXA4, FAXDC2, SULF1, TRAM2, MARCHF6, ADA2, MYO5C, AHNAK, SH3BGRL, NEDD9, EGFR, LOX, LXN, PROM1, RETREG2, APOD, CYTH1,
SLC22A4, RARRES1, ADGRG2, CHRDL1, SKAP2, VTCN1, CDK19, EFEMP1, IRF9, GPNMB, SLC1A1, AMIGO2, ITGBL1, CD44, WDR45, DIAPH2, ST6GAL1, HLA-E, TFPI, DEPP1, SGK1, ALDH7A1, GABRP, DPYSL3, PNRC1,
FGG, TPP1, TLR4, NARF, CFD, RSRP1, PPL, YPEL5, SPARC, CHI3L1, WDR13, AKR1C1, PLCB1, SERPINE1, TCEAL4, TPM2, PEX11A, C14orf132, SLC38A2, SYT17, TMSB15A, TMT1A, NPEPL1, FADS3, TCTA,
CRIP1, FOXN3, TRIM22, PRUNE2, COL18A1, SELENOP, KCNMA1, DUSP22, TMSB15B, SERPINA3, RARRES2, FABP4, SNCA, C1RL, CD9, BCL6, CD302, NOP53, FN1, ALDH5A1, IFITM1, CBLB, AHNAK2, CD99, P4HTM,
H3-3B, PXDN, HBP1, LDOC1, CIAO3, TUBA1A, ITGB5, SULT1A1, LIMS1, HDAC6, NEAT1, ABCC3, ERBB2, VCAN, GSN, STON1, LTBP1, SPINK2, ALDH6A1, THBS3, NNMT, DKK3, DRAM1, APOA1, NUPR1,
PSIP1, IDS, GLUL, LAMP2, CAV1, CP, TBC1D9B, SEZ6L2, ARMCX1, 1060P11.3, EPAS1, INHBA, SYNE2, NOL3, TXNIP, ITGB4, BNIP3L, H1-2, C1S, USP9X, KRT15, ICAM3, TSC22D3, NACC2, ACKR3,
SLC14A1, ADIRF, SLC38A1, FTH1, REEP1, TP53I3, CTSD, CRABP2, ZBTB16, SOD2, SLC7A7, CD59, FBN1, PTPN13, MTSS1, DPYD, DPYSL2, SPOCK1, ORAI3, ST6GALNAC2

Decreased expression (138):
MCM10, DLD, S100A2, SPATS2L, DNAJC9, CCNA2, IER3, CDC6, AK1, WARS1, RPIA, CYCS, CXCL1, RUBCNL, RFC3, LBR, PARP2, CAMK2N1, ODC1, TIPIN, ATP1B1, TMX2, LARP4, HMGCS1, CXCL8,
SCML1, PHLDA2, RRM2, NOP56, DTL, CD320, CEACAM1, ABAT, IL1B, MCM4, IL1RN, MYCBP, SCGB1D2, TFF3, LSM5, TSPAN13, FEN1, SRM, RFC2, ALDH1A3, NAV3, PRSS3, VRK1, EXO1, BLMH,
ECI2, IFIT1, CHD7, FOSL1, TPD52, NUP58, GAL, MOCS2, HSPD1, CSE1L, TBC1D4, CASP10, ABCE1, CDKN3, PSAT1, SORD, RRS1, BEX3, SLC43A3, CACYBP, POLE2, SKP2, SNRPG, FGFBP1, UCHL3,
PLS1, TSPAN8, DNAJA1, POLR3K, PLAC8, MMP9, KRT14, CCNE2, CTSG, HMGB1, DUSP5, CADM1, ANP32E, TCN1, DBF4, HERC5, MYBL2, ATF5, CDC25A, BAG2, CDKN2A, PCNA, GINS2, SLIRP, FAM162A,
ZBTB18, FSCN1, FABP5, GATAD2A, POLR3G, CCND2, LAMP5, BCL2A1, CRCT1, SHCBP1, MICAL2, PMAIP1, TUBB6, SNRPB, SUB1, RRM1, PPIF, CD24, SEC23B, QDPR, NDUFAF4, LEF1, BCHE, HSP90AA1, CXCL14,
CEACAM6, UBE2S, LTF, EIF4E, HSPA8, SCGB2A1, SERPINB2, LRRC59, SPAG1, MAK16, SERPINE2, RFC5, CX3CR1

Gene set: BRD-K02708799_GSK-1059615_MCF10A_24_h_1.11_um
